Organism: Homo sapiens
Source: CM4AI KOLF21J CRISPRi Gene Perturbation Atlas, Harmonizome

Up-regulated genes (219):
ABCC9, ACSM1, ACY3, ADAMDEC1, ADAMTS18, AGAP2, ALAS2, AMIGO1, ANGPTL6, ANKRD22, ANKRD24, ANKRD62, AOC3, ARID5B, ASAH2, ASPG, ATP13A4, AURKA, B3GNT8, BDKRB2, BMP1, BTBD16, C1QTNF9B, C8orf48, CACNA2D4,
CALCA, CASD1, CBLB, CCDC122, CCDC177, CCDC6, CCL25, CD80, CDH17, CDH7, CDHR2, CEMIP, CFC1, CHCT1, CHRD, CIROP, CLXN, CNN1, CRTAM, CSNK1D, CST4, CXCL13, CXorf65, CYP2E1, CYP2F1,
DACT3, DDX43, DHRS9, DLX5, DMBX1, DNAH10, DNASE2B, DUOX2, EDN1, EFCAB3, EGFLAM, EIF4EBP2, EPOP, ESPNL, FAM120AOS, FAM161B, FAM217B, FBXO39, FGR, FIBIN, FILIP1L, FMO2, FNDC7, FOSB, FOXN4,
GABRR1, GARIN6, GC, GCM1, GJB3, GOLGA6L7, GPR149, GPR21, GYPC, GZMM, HAS1, HCRTR1, HES3, HMX1, HNF1A, HRH1, ICAM5, IDUA, IFI16, IL40, ITPRID1, KCNA2, KCNA5, KLHL31, KRTAP5-7,
L2HGDH, LHX1, LIPF, LOC107986837, LORICRIN, LPAR4, LRRC24, LRRN1, LRRN4, LY86, MARCHF9, MARCOL, MEIS1, MEPE, MMP12, MNAT1, MS4A4E, MSI1, MT1A, MYBL2, MYL7, MYOT, NAPG, NFIX, NHLRC4,
NKX6-3, NMU, NPBWR1, NPPA, NR0B1, NRROS, NUP37, NUTM2D, NYAP2, OC90, OPN4, OR11H4, OR2B11, OTOF, OVOL1, P2RY4, PAX4, PEBP4, PLEKHN1, PPP1R18, PRDM6, PRKAR1A, PRODH, PRSS50, PSME4,
RASL10A, RASSF6, RBM24, RDH8, ROGDI, RSPH4A, RSPO1, RTKN, RTL5, S100G, S100Z, SAT1, SCARA5, SCN10A, SEMA3G, SIRT6, SLC16A13, SLC22A25, SLC25A45, SLC25A51, SLC28A2, SLC4A4, SLC6A4, SLITRK3, SMPD3,
SNX30, SPHKAP, SPMIP8, SPMIP9, SRGN, SRPRA, ST8SIA4, STRIT1, SYCP3, TAL2, TCP11, TEKTL1, TGM1, THPO, TMC2, TMEM132E, TMEM215, TMEM238L, TMEM242, TMEM272, TMIGD1, TNFRSF14, TNFRSF19, TNFRSF4, TOPAZ1,
TRPC7, TWIST1, UPK3A, USH1G, UTS2, VWC2L, WAS, WASF1, WDR82, XKR3, YBEY, YJU2, YY1, ZNF426, ZNF70, ZNF705B, ZNF814, ZNF831, ZNF880

Silenced gene: EVL
